Organism: Homo sapiens
Source: Enrichr library LINCS L1000 Chem Pert
Set type: genes differentially expressed after treatment with a drug or compound
Resource: https://clue.io/

Up-regulated or higher (66):
- ARIH1 (ariadne RBR E3 ubiquitin protein ligase 1)
- OGT (O-linked N-acetylglucosamine (GlcNAc) transferase)
- ADAMTS7 (ADAM metallopeptidase with thrombospondin type 1 motif 7)
- UTP14A (UTP14A small subunit processome component)
- CHD8 (chromodomain helicase DNA binding protein 8)
- C1orf35 (chromosome 1 open reading frame 35)
- KIAA0319L (KIAA0319 like)
- PTPRF (protein tyrosine phosphatase receptor type F)
- SH3BP5 (SH3 domain binding protein 5)
- GRM5 (glutamate metabotropic receptor 5)
- TGFB2 (transforming growth factor beta 2)
- ZNF512B (zinc finger protein 512B)
- KCND3 (potassium voltage-gated channel subfamily D member 3)
- PRPF18 (pre-mRNA processing factor 18)
- ADCY2 (adenylate cyclase 2)
- H4C4 (H4 clustered histone 4)
- ARL6IP1 (ARL6 interacting reticulophagy regulator 1)
- SLC5A6 (solute carrier family 5 member 6)
- PRDM16 (PR/SET domain 16)
- AP2S1 (adaptor related protein complex 2 subunit sigma 1)
- CDK17 (cyclin dependent kinase 17)
- CYP51A1 (cytochrome P450 family 51 subfamily A member 1)
- RASA1 (RAS p21 protein activator 1)
- LAP3 (leucine aminopeptidase 3)
- ASS1 (argininosuccinate synthase 1)
- SLC14A2 (solute carrier family 14 member 2)
- APBB2 (amyloid beta precursor protein binding family B member 2)
- SMNDC1 (survival motor neuron domain containing 1)
- NABP1 (nucleic acid binding protein 1)
- RRP1B (ribosomal RNA processing 1B)
- KIF5C (kinesin family member 5C)
- OGFRL1 (opioid growth factor receptor like 1)
- ADH5 (alcohol dehydrogenase 5 (class III), chi polypeptide)
- BCLAF1 (BCL2 associated transcription factor 1)
- AQP1 (aquaporin 1 (Colton blood group))
- JPT2 (Jupiter microtubule associated homolog 2)
- HNRNPAB (heterogeneous nuclear ribonucleoprotein A/B)
- C11orf71 (chromosome 11 open reading frame 71)
- ECPAS (Ecm29 proteasome adaptor and scaffold)
- EIF1AX (eukaryotic translation initiation factor 1A X-linked)
- HOMER2 (homer scaffold protein 2)
- GTF2E2 (general transcription factor IIE subunit 2)
- PLCE1 (phospholipase C epsilon 1)
- CDC14B (cell division cycle 14B)
- AURKA (aurora kinase A)
- AKR1B1 (aldo-keto reductase family 1 member B)
- PARM1 (prostate androgen-regulated mucin-like protein 1)
- HLA-DRA (major histocompatibility complex, class II, DR alpha)
- ACO2 (aconitase 2)
- APBA1 (amyloid beta precursor protein binding family A member 1)
- HLA-DQB1 (major histocompatibility complex, class II, DQ beta 1)
- MPP3 (MAGUK p55 scaffold protein 3)
- HNRNPR (heterogeneous nuclear ribonucleoprotein R)
- EPOR (erythropoietin receptor)
- C10orf95 (chromosome 10 open reading frame 95)
- NCAPD2 (non-SMC condensin I complex subunit D2)
- ZNF443 (zinc finger protein 443)
- CARMIL1 (capping protein regulator and myosin 1 linker 1)
- ABCA1 (ATP binding cassette subfamily A member 1)
- ATP2B3 (ATPase plasma membrane Ca2+ transporting 3)
- KIF20A (kinesin family member 20A)
- PGGT1B (protein geranylgeranyltransferase type I subunit beta)
- NR0B2 (nuclear receptor subfamily 0 group B member 2)
- NR0B1 (nuclear receptor subfamily 0 group B member 1)
- CEP76 (centrosomal protein 76)
- TCERG1 (transcription elongation regulator 1)

Down-regulated or lower (30):
- CEP135 (centrosomal protein 135)
- API5 (apoptosis inhibitor 5)
- CUL4B (cullin 4B)
- IPO7 (importin 7)
- EML3 (EMAP like 3)
- PPP1R17 (protein phosphatase 1 regulatory subunit 17)
- ATXN7L1 (ataxin 7 like 1)
- SGF29 (SAGA complex associated factor 29)
- CASP10 (caspase 10)
- GPAA1 (glycosylphosphatidylinositol anchor attachment 1)
- APEH (acylaminoacyl-peptide hydrolase)
- ADD3 (adducin 3)
- ARHGAP15 (Rho GTPase activating protein 15)
- RBMS1 (RNA binding motif single stranded interacting protein 1)
- PPIG (peptidylprolyl isomerase G)
- KNOP1 (lysine rich nucleolar protein 1)
- DNPH1 (2'-deoxynucleoside 5'-phosphate N-hydrolase 1)
- DUSP26 (dual specificity phosphatase 26)
- NRP1 (neuropilin 1)
- ANKRA2 (ankyrin repeat family A member 2)
- MELK (maternal embryonic leucine zipper kinase)
- RFPL2 (ret finger protein like 2)
- RAP1GAP (RAP1 GTPase activating protein)
- EGFR (epidermal growth factor receptor)
- DPY19L2P2 (DPY19L2 pseudogene 2)
- CAPNS1 (calpain small subunit 1)
- ATP9B (ATPase phospholipid transporting 9B)
- PLP1 (proteolipid protein 1)
- KCNK5 (potassium two pore domain channel subfamily K member 5)
- CENPC (centromere protein C)

Set: CPC009 HEPG2 6H-BRD-K91937579-10.0
